Organism: Homo sapiens
Source: Enrichr library LINCS L1000 Chem Pert Consensus Sigs
Set type: genes differentially expressed after treatment with a drug or compound
Resource: https://maayanlab.cloud/sigcom-lincs/#/Download

Up-regulated or higher (247):
PCK1, KRT15, SLC15A2, ERAP2, RPS5, CDH1, MCAM, SET, MOK, PODXL, AK4, PFKL, TACSTD2, DHRS2, STAP2, DLK1, IARS2, ITM2C, CCNG1, MAST4, CD48, PSMB4, SERPINA1, WT1, PCNA,
NCALD, PROM1, GLDC, SCN3A, C7, CEACAM1, MGST3, KRT14, MSH2, NXT2, APOBEC3B, PCYOX1, SRGN, BICD1, APOA2, RRS1, UBE2C, ID4, DNTT, EEF1AKMT3, BCHE, NUCKS1, PSMD10, CXCL11, NES,
HSP90AA1, DNAJB6, CUL4B, SELE, LY6D, ANO10, LDB2, LYN, PLPP3, MARCKS, TSPAN12, PIMREG, PDZK1IP1, EAPP, TSNAX, DIRAS3, MATN2, NID1, HSP90B1, OLFM4, SERPINA6, SSBP2, ZG16, FLI1, BCL11A,
ACAT2, GAS2, MUC16, CLDN8, CTSC, CRIP1, LAMC1, KDM5D, IFITM1, SEPHS1, PLBD1, WFDC2, TCF21, TRIM29, P2RY14, EPCAM, KRT5, FCGBP, PRDX4, HNMT, PCTP, QPRT, CRYBG1, MGP, TARBP1,
RPP40, ATP6V1B1, SCML1, TGFBR3, CHEK1, PTPRN2, SPINK1, CCT4, IKBKE, HSPA8, RPS4Y1, MUC4, HMGB2, PLK1, PEX3, ADAT1, SCNN1B, GATM, CHPT1, KIF20A, PTCH1, CCR7, EAF2, CXADR, CD99,
LMO4, CLCA1, STXBP6, TENT5C, PEG3, ACTB, FMR1, KRT23, CKS1B, PTGES3, NUDT4, ATRAID, DEFB1, PLGRKT, SELL, ADI1, PROS1, IL2RG, SATB2, FKBP11, PITX1, A2M, LY75, BATF3, CDKN2A,
TSPAN8, DCUN1D4, TYRP1, CDC20, FNDC3B, SINHCAF, TRIM44, XPO7, NSG1, GDI2, TM4SF1, FABP1, CLEC11A, RNF167, FERMT1, TMEM45A, SLURP1, JCHAIN, WEE1, CASP10, GCG, ARG1, PLAC8, SFN, TNFSF10,
MYO5C, LGALS3, UQCRH, RNF138, COL6A1, ELF3, IRF1, ITGB1BP1, SST, UGT2B17, LAPTM4B, KRT1, TOMM20, MYCL, ATP5MC2, JAM3, TMEM100, SI, SOSTDC1, STK10, PTTG1, PTX3, CCL5, THYN1, REEP5,
LASP1, LMNB1, OAZ1, NAAA, CCND1, AKR1B10, TOX3, TSPAN31, SLC4A4, CALML3, MDH1, KRT17, CRIP2, CX3CL1, COX7B, C1QBP, CD93, CCNB2, RCN1, CHP2, SPTBN1, S100A2, GNG7, SFRP1, LYPD1,
ID3, LSM5, CREB3L1, GABRP, PDIA6, DHRS11, KLK1, NASP, ABCG2, SH3YL1, SMARCA2, ITM2A, RNASET2, IQGAP2, PCGF2, INAVA, MDK, EIF1AY, HAPLN1, HSPD1, CD200, RPL36

Down-regulated or lower (244):
ABCA1, ABCC1, ABCC3, ABCC5, ACSL1, ACTA1, ADAM9, ADO, AEBP1, AKR1C1, AKR1C2, ALOX5, ANKRD11, AOPEP, APBA2, APOC1, AREG, ARHGAP29, ARNT2, ASPN, BGN, BICC1, BICD2, BMP4, C1QTNF3,
CASP2, CAV2, CCN1, CD163, CD36, CD55, CD84, CD9, CDKN1C, CEMIP, CFD, CHIC2, CHST2, CIAO3, CILP, CKM, CNTNAP2, COL10A1, COL11A1, COLEC12, COMP, CPA3, CSF2RB, CSRP3, CST1,
CTSZ, CUX1, CYB5R2, CYP1B1, DAB2, DCN, DDAH1, DIP2C, DKK1, DLC1, DMXL2, DNMT3A, DOCK9, DRAM1, DSE, ECM2, EEF1A2, EGFL6, EGR1, EGR2, EGR3, EIF3B, ELN, ENO3, EPYC,
ERBB3, EREG, EXT1, FABP4, FADS3, FAP, FBLN1, FBN2, FIS1, FOXO1, FPR1, FST, FTH1, FUCA1, GAS1, GATA2, GDF15, GHR, GNA15, GNAI1, GPNMB, GPRC5A, GREM1, HLA-DQA1, HS3ST2,
HSPB3, IFRD2, IGF1, IKZF1, INHBA, INPP4B, IPO13, IRS1, ISG15, KIAA0930, KLHL41, KLHL9, LDB3, LIMCH1, LOXL2, LPAR1, LRRC15, MAF, MAP7, MCOLN1, MEST, MET, METRN, MFAP2, MFAP3L,
MFAP5, MGLL, MICU2, MIOS, MMP1, MMP13, MN1, MTUS1, MXRA5, MYBPC1, MYBPC2, MYL1, MYL2, MYO1B, MYOT, NAMPT, NAXD, NEBL, NEFH, NEFM, NNMT, NR3C1, NR4A2, NRCAM, NUAK1,
NUSAP1, OLFML2B, OMD, OSBPL10, P2RX5, P3H2, PAPSS2, PCDH9, PDE4DIP, PDGFRL, PDLIM5, PDP1, PDZD8, PER1, PIEZO2, PLA2G4C, PLA2G7, PLEKHM1, PNMA2, POLR2I, POPDC3, PRAME, PRKACB, PRKCQ, PSD3,
PTPRM, RAD51C, RAMP1, RARRES2, RGCC, RND3, RTN1, RTN2, S100P, SDS, SEMA3C, SERPINB9, SFRP4, SHTN1, SLC16A6, SLC31A2, SLC35D1, SLC38A1, SLC6A8, SLC75A1, SLC7A5, SLCO4A1, SLN, SMYD3, SNAP25,
SOD2, SPOCK1, SPP1, SQSTM1, ST6GALNAC2, STAM, STK39, SULF1, SV2B, SYT1, TBC1D9, TCN1, THBS1, THBS2, THBS4, TIMM17A, TIMP1, TIMP3, TIPARP, TMEM158, TNFAIP6, TNIK, TNNC1, TNNC2, TNNI1,
TNNI2, TNNT1, TPD52L1, TPM2, TPM3, TPSAB1, TPSB2, TRIB3, TSPYL5, TTN, TUBB2A, TWIST1, TXNRD1, VCAN, VNN1, VSIG4, VSNL1, YME1L1, ZIC1

Set: Cordycepin
